Menadione_SW 1271
Homo sapiens, Harmonizome dataset Tahoe Therapeutics Tahoe 100M Perturbation Atlas

Menadione perturbation in SW 1271 cell line (Tahoe Therapeutics)

Set type: drug perturbation
Association: gene-drug perturbation associations by differential expression of gene following drug perturbation
Measurement: gene expression by RNA-seq

Increased expression (100):
GAPDH, POTEF, TOP2A, HSP90AB1, SPAG9, NPM1, BIRC3, NAV2, HSP90B1, TXNRD1, CCNB1, HSP90AA1, CXCL8, TPX2, FXR1, MAP4K4, FNDC3B, HNRNPU, CALM2, TFG, DCBLD2, SET, SQSTM1, CENPF, LRRFIP1,
CEP170, PKM, ZFP36L1, MBNL1, RBM25, MSN, NAMPT, CHD1, PJA2, HSPH1, SLC4A7, SYNJ2, SMCHD1, BCAR3, CKAP2, SETD5, PNISR, CALU, WNK1, HSPA8, MKI67, NUP58, JARID2, PSMD14, MIS18BP1,
CD44, MAP4K5, ERO1A, YWHAZ, SEC23A, BOD1L1, KMT5B, HBS1L, ERC1, HPCAL1, MAN1A2, TBL1XR1, MMP1, VEZT, HSPA5, KIF5B, DNER, SAMD4A, FAM168A, LUC7L3, SS18, GOLM2, PDIA6, MEF2A, SLMAP,
LMO7, MACF1, CDK17, HJURP, OSBPL8, EIF4G2, FUBP1, ADAM17, LIMS1, PABPC1, NAP1L4, MAP1B, MORF4L1, SENP6, MYH9, MKLN1, CCNK, ACTR2, BBX, RPL3, PTMS, UBR2, CSNK1A1, ACSL3, ITGA6

Decreased expression (100):
SMYD3, PHLDB2, DSCAM, YBX3, LDHA, TPT1, POLR2A, NIPBL, TMSB10, JMJD1C, ZC3H13, ERCC6L2, EGR1, TBC1D5, OSMR, GNAS, RPL35A, FBXL2, NDRG1, RPLP1, IFIH1, ABL1, CENPP, XRN2, HDAC9,
HDLBP, ZNF609, KIAA1328, MBD5, RPL12, TCF12, IGFBP3, TAF1D, PRH1, TGFBR2, LRCH3, BRD4, ERC2, RPS12, BIRC6, NT5E, ZRANB2, TP53, AP3B1, GBE1, SEMA3C, ACER3, SLC38A2, LRRFIP2, RAD51B,
RPL26, IFIT3, PLOD2, CFDP1, ARHGEF12, GPC6, OASL, ANKRD12, CERT1, PPP4R4, TMEM245, ZNF91, NUCKS1, PPFIA1, ACAP2, ESF1, AATF, FCHO2, EIF2S2, PHF14, ETF1, KMT2A, N4BP2L2, TAS2R14, HLA-C,
ATP5F1E, SPTAN1, CD55, RPL27A, KIF13A, RALGAPA1, RPL7A, REV3L, CREBBP, RPL30, FMN1, RAB22A, ANO6, CCDC91, RAB1A, STAT1, PITPNC1, PHC2, DHX34, PDE8A, SCD, TMEM14B, ACSL4, MDGA2, FANCI
